# SA-1473468

Organism: Homo sapiens
Source: Enrichr library LINCS L1000 Chem Pert Consensus Sigs
Set type: genes differentially expressed after treatment with a drug or compound
Resource: https://maayanlab.cloud/sigcom-lincs/#/Download

Up-regulated or higher (247):
A2M, ABCC4, ACKR3, ACP5, ADAMDEC1, ADGRA3, ADH1B, AFM, AIMP1, AKAP12, AKR7A2, AKR7A3, ALB, ALDOB, AMBP, AMPH, APOB, ARMCX1, ARMCX2, ARMCX3, ATF1, ATF5, ATP5F1E, BARD1, BCL11A,
BEX1, BEX4, BHMT, BIRC5, BMI1, BRCA1, BTK, C5, CA2, CBR4, CBX3, CCDC86, CCNA2, CD52, CD69, CENPU, CEP68, CES2, CETN3, CHMP6, CHST2, CITED2, CKAP2, CKB, CLC,
CLEC1B, CLGN, CLIC2, COL4A6, COX7B, CPM, CPS1, CRHBP, CRMP1, CTSC, CXCL13, CXCL14, CXCL9, CYCS, DCUN1D4, DEFA4, DEFB1, DNASE1L3, EDN3, EFHC1, EFHD1, ENO3, ERI2, F2R, FABP1,
FAM13A, FAM171A1, FANCI, FANCL, FBP1, FGFR2, FHL1, FOXF1, FRG1, FZD5, G6PD, GALNT7, GBA3, GGH, GMFG, GNA11, GNAS, GNG11, GNG7, GOLGA8A, GOLM1, GOLT1B, GPN3, GPNMB, GREM1,
GSTM3, GTF3A, GUCY1A1, GUCY1B1, HAMP, HBZ, HHEX, HIGD1A, HMG20B, HMGN2, HOPX, HPGDS, ID1, IFITM1, IGFBP1, IGFBP5, IL13RA2, IL6ST, ITGA8, ITGB3BP, ITIH3, ITIH5, JCHAIN, KCNJ16, KMO,
KRT18, KRT20, KYNU, LAGE3, LGALS3BP, LSM3, LST1, LYZ, MAD2L1, MAGEA12, MAGEA3, MAGEA6, MAGEB2, MAN1A2, MAOA, MDFIC, MPC1, MSRA, MT1E, MT1F, MTCL1, MXI1, MXRA7, MYL9, MZB1,
NBEA, NCK2, NDUFA7, NDUFAB1, NELFCD, NELL1, NEMP1, NES, NFIB, NID1, NME5, NPTX1, NPY, OLFM1, OLFM4, ORM1, P2RY14, PARP8, PCK1, PCLO, PDCD4, PDE3B, PGGHG, PIN1, PLAC8,
PLIN2, POLE2, POLR2K, PRELID3B, PRG2, PRKAR2B, PROM1, PRPF4, PSMA2, PTGER4, RAD51AP1, RAP1B, RCN1, RER1, RGS1, RNF138, ROBO1, RPA3, RPL26L1, RPS27L, RTN2, SC5D, SCN3A, SDC2, SERPINA7,
SFTPB, SH3BGRL, SIK1, SLC15A2, SLC25A14, SLC26A3, SNRPG, SPCS3, SRGN, SSR4, STMN1, STOM, STXBP2, TAF10, TBC1D9, TBXA2R, TCIM, TENT5C, TF, TFPI, TFR2, TIMM8B, TLK1, TMEM126B, TMEM45A,
TMPO, TMT1A, TNC, TNFRSF14, TRIM2, TRMT1L, TSEN2, TSNAX, TXNDC9, TYRP1, UBE2E1, UCP2, UQCR11, VAMP7, VAMP8, VBP1, VIM, VRK1, XPO7, ZBTB16, ZMYND8, ZNF177

Down-regulated or lower (249):
CLEC5A, COMP, RGCC, FAP, CHAC1, PLAAT3, ESRP1, SNX5, TMBIM6, PYCR1, HSPA2, TXNRD1, MMP11, CSTA, RNASE1, HMOX1, MYO6, PCTP, EMP1, AZGP1, TCAF1, TMPRSS4, PTPRZ1, EPYC, EFNA1,
PDZD2, S100A10, TLR4, JAG1, SFRP4, B4GALT4, MBNL1, HOXB7, MUC5B, IL17RA, BIK, LY6D, DNAJB6, PLAU, BECN1, VGLL4, MYRF, LIF, PGAM1, STAB1, BHLHE41, BCL6, PCDH9, OTUB2, DHCR24,
SAT1, CRIP1, PPP3CA, RFX5, DNAJB12, U2AF1, NDRG1, ABLIM1, SLC11A2, LRRC15, THBS4, KLK5, ANG, HBEGF, NLRP2, SYNE2, NPIPB3, ITGA6, GLUL, TNNC1, IL1A, NCOR2, ANXA1, KRT23, HAS2,
KRT81, PDE4B, EMX2, MKNK1, PLAUR, EPHX1, SUPT16H, UPK1B, IGFBP4, SELENOP, HLA-DQB1, ZNF165, ABHD4, AOC1, CTSH, TAC1, GABRP, HERPUD1, RGS13, NLGN4X, CLTC, PELI1, IMPA2, PPFIA1, INHBA,
CYP4B1, BPHL, APLP2, MALL, HLA-DMA, CEACAM6, FASTKD5, PEPD, AGTR1, PODXL, ZNF589, DNMT3A, MS4A1, TPD52L1, CEBPB, BNC2, SCEL, OLFML2A, S100A6, ALDH3B1, ITPA, TACSTD2, FCN1, GRN, LHFPL2,
TNFAIP2, CLTB, COL5A2, COPA, CRKL, FXYD3, SERPINB4, GRIA2, TFF2, HEPH, SLC1A3, CD163, PMP22, FOXO1, COL11A1, PAWR, MBOAT7, KRT14, ITPK1, FMOD, AIM2, MTUS1, TGFBR2, NRN1, ALOX5AP,
VCAN, HLA-DPB1, PPA1, KLK8, EREG, EML3, COG5, KLK6, COPB2, DAAM1, BCAM, MCL1, CREB3L1, OXA1L, SHB, NPC2, CAST, SERPINB2, SERPINB5, CXCL5, NRCAM, ZNF395, SRPX2, S100P, STC2,
SAMD4A, CNPY3, PPP1R13B, TNFAIP6, LCN2, EEF1D, NT5E, CD14, PRKACA, COL10A1, NFATC1, GASK1B, RABAC1, CDH11, PAPSS1, ISLR, LCK, GAS6, AUTS2, CST3, THBS2, DOCK9, PSAP, WT1, ZHX2,
SERPINB3, MAP7, SYPL1, DOCK4, SOX9, MID1IP1, CD59, RGS16, TFF3, DDIT4, ARPP19, PNMA2, SMURF1, GABRA5, TANK, IFI27, CLU, KLK10, GBP2, MVP, IRF6, SCGB2A1, TM4SF1, F2RL1, ATF4,
RARRES1, CD34, CDKN2A, MUC16, MFAP2, SERPINA1, F3, TCN1, DKK1, FLG, WDR7, DHRS7, MOAP1, FABP4, RASSF2, CX3CR1, KLK11, TLR2, APEX1, TRIM29, GALNT3, STEAP1, CALB2, DPYSL2
